# RUNX1 KO MOUSE GSE40155 CREEDSID GENE 1492 UP

Organism: Mus musculus (genes given as human orthologs)
Source: ChEA3 benchmark signatures
Content: genes that go up after a single transcription factor is knocked out, knocked down or overexpressed (GEO study)

Genes (286):
CD93, MEIS1, TAL1, ENTREP3, MAPK3, DUSP1, COPA, TMEM71, COL4A1, F2R, GATA2, GBP7, H2BC13, LYL1, MUC13, JAK3, SLC12A6, TREML1, ZMYND8, FAM174B, B4GALT1, CD48, RPL38, EIF4A2, PPP4C,
SLC24A3, GNG10, HSD17B11, IFITM3, NCOR1, PAFAH2, RSU1, CSF3R, NRROS, PIM1, CSGALNACT1, NUCB1, TFEC, LGALS9, GP5, TMEM176A, NT5C3A, PYHIN1, CST3, GPR65, COTL1, MARCHF7, UQCRFS1, PLEKHO2, CCND3,
RPS5, B3GNT2, HMGA2, ARID1A, KLF9, MYC, MMP2, NFKB1, CIC, MBNL1, CD81, PSAT1, POLR2M, MTMR9, FHDC1, HSD3B7, ZFPM1, WASF2, DENND5A, FURIN, SLBP, YTHDF2, FUT8, PDCD4, JCHAIN,
CSF2RBP1, RELA, XBP1, ARHGEF3, ELF1, LBR, SARAF, CISH, DDX3X, PIP4K2A, CTDNEP1, TM6SF1, PNRC2, MKI67, RNF130, ARPC2, RIPOR1, MKNK2, GSTO1, ANK1, CSNK1D, BTK, PDZK1IP1, DGKZ, GIMAP4,
SELENOP, MLLT3, RPL19, RBMS1, VPS28, CCNG2, TMBIM1, DYNC1H1, RPL26, RPS10, RGS18, PPBP, PFN1, KIT, CDC42SE2, ESAM, STAT1, PLEK, TPT1, LCP2, RPS6KA1, KRT80, CCN3, IST1, RPL23A,
TGM2, RAP1B, PLSCR1, RAB11B, ITGB2, HLF, LMO2, ADGRG1, RACK1, TPST2, COL4A2, IFITM2, GBP2, GNG11, FCGR3A, SASH3, INPP5B, ITGA2B, PTPRC, DAPP1, ARHGDIB, NEDD4, MPO, FERMT3, ACTG1,
MAN2B1, SRGN, DEPTOR, AP3S1, TRIM47, COXFA4, GDPD3, F13A1, RASA3, CREG1, LBP, TMSB4X, SCAMP3, TEK, ITGA6, STX3, DOCK2, ADIPOR2, KMT2E, PTPN12, GIT2, GIMAP1, SRSF4, KCTD12, TRAPPC2,
TLN1, FAM117A, CASP1, CBFA2T3, CD74, IL10RB, TPST1, CYRIB, PLGRKT, CNR2, UCP2, DNAJB9, PRDX4, ESYT1, SPEN, HK1, GIMAP3P, EDEM2, GYG1, PCBP1, DARS1, ADGRL4, SKI, PRPF8, SNX3,
RBM7, ENG, SELL, NEFH, FOS, PDE2A, SLC4A7, CAPN2, SEPTIN9, GPBP1, CPA3, HNRNPUL1, ABCG2, EFR3A, SELENOT, RPL11, SOX6, DPF2, RERE, SULT1A1, RGS19, PTPRE, ANKRD13A, POLE, CLTC,
DTNBP1, XPO6, CRLF3, MRTFA, HECTD1, TMEM176B, TSPAN14, CLEC4E, EVI2B, TOR4A, CD52, PTGS1, MBOAT7, ZFP36L2, ZYX, RUNX1, GCLM, LRP10, ITPRID2, VARS1, JUND, PML, SRM, EP400, ACVR1B,
TCN2, SLC22A3, SPNS2, RNPEPL1, DAZAP2, ARAP1, APOE, PDE4B, CITED2, VIM, TJP1, HACD4, TGFB1, ACTN4, JAK1, STAT3, TAPBP, SSR3, PLXNC1, CCNI, MAPKAPK2, CBFB, DNMT1, PGAP4, CNOT1,
RPS26, NCKAP1, B2M, SCAMP1, KMT2A, TGFBR2, TMEM185B, DYNC1I2, GIMAP6, H4C3, IL15
